# Increased drug resistance in U2OS, Palbociclib 500 nM

Organism: Homo sapiens
Source: BioGRID ORCS
Library: GECKO v2 (CRISPRn, knockout, Cas9)
Format: Pool, positive selection
Genes scored: 212
Analysis: MaGeCK
Study: Simoneschi D (2021), PMID 33854235

KO of hit gene confers resistance to palbociclib

Hits (212):
AMBRA1, JRKL, MIR628, UBE2D1, CC2D2B, PDE12, SPATA6, PROZ, TNFRSF10B, MIR4760, MIR320E, MIR4768, CPE, VSTM5, LTO1, MTG2, GOT2, FURIN, CADM4, LEMD1, GPSM1, GSPT2, XIAP, GLIPR1, GRAMD1C,
RPS8, OIP5, ZNF24, LBR, HMCES, BLID, AAMDC, SH3BGR, MGME1, MIR519E, CHMP2A, PIK3C2B, ZNF485, PTCD1, CRYBB2, ANKRD66, VCX, THOC3, TPH1, PRIMA1, CYS1, MIR5090, RLN3, RETN, GTF2B,
MIR584, DECR2, C10orf53, MIR7855, GSTA3, EPB41L5, MIR6787, MBL2, HRAS, ZPBP, ABCC8, CENPQ, BCAP31, PXT1, SLX4, SYNE2, DPYSL3, SLC9A2, CEP295NL, MIR664B, ARL3, TNNI2, MIR301B, CLINT1, NDST2,
PDE5A, GOSR1, TMEM176B, NDUFB5, ASB10, TTBK2, MYLK4, SLAIN2, SERPINA7, TTC29, TRIP6, UCMA, SRD5A1, ATP6V0E2, AHSP, L3HYPDH, FADS1, GDAP1, SLC7A14, EPC1, RMP24, HP1BP3, OR5I1, ZNF519, IL7R,
LCE1A, PRMT9, 102465432, PRKACG, HENMT1, RBBP9, MYO9B, MIR4635, TRIM43, SGTA, MIR5011, GRIK2, WDR88, LRRC71, PRICKLE3, ALG1, RGS7BP, UGCG, SNX21, EIF4E3, PITPNA, RECQL4, MIR5006, KCP, PRPF6,
TIMP3, ZMAT4, AMN1, DDX60L, HLA-A, LDLRAD2, PXMP4, GOLGA1, TMEM184B, RPL37, RPL13, MYO1A, CIB1, MYH11, MYL12A, VGLL4, TOP6BL, MYOC, MIR4253, C1QTNF12, NSUN2, NFAM1, CLEC4F, TBC1D10C, SDSL,
MIR4259, MIR6768, RNASE8, UCHL5, ZMYND12, CAMTA2, GATA3, CYP2R1, CAPN14, VWA1, ATP6V0A2, CD2BP2, ZBTB43, ADAMTSL2, SH3BGRL3, NAALAD2, ANAPC10, HLX, MIR3651, MRAP2, LRRC14B, MRPS11, SLC35D1, VPS41, MAGEA2,
PIK3CG, HPR, CHI3L2, LEFTY2, S100A2, HORMAD2, YPEL1, ABCC6, MCM3, NFRKB, ARIH2OS, CDC40, ANXA9, PRB1, ATF7IP, MIR1297, LY6G6C, SMYD4, PSMC4, OR52J3, PIERCE2, FDX2, NFU1, USF2, NIPA2,
SNAP23, TMEM52, HPN, ZNF280A, IVL, ERVV-2, PAH, EID2, MIR644A, NDUFB10, CTSL, IFIT1

Cells: U2OS (Osteosarcoma Cell Line)
Setup: Drug Exposure, 60 Days, Palbociclib 500 nM
Phenotype: response to chemicals
